PPP3CB
Homo sapiens, CM4AI KOLF21J CRISPRi Gene Perturbation Atlas, Harmonizome

Up-regulated genes (244):
ABI3, ACE2, ADAM12, ADAM18, ADAM20, ADGRA2, ALX3, AOC1, APOD, ARSF, ASB8, ATF2, BCAM, BNC1, BNIP3, BRICD5, BTN3A2, C1orf167, C1orf87, C2CD4C, CALHM3, CATSPER4, CATSPERE, CCR6, CD22,
CDC20B, CDH10, CEACAM8, CERKL, CHST15, CIROZ, CLDN34, CLNK, CMTM5, COL6A6, COL7A1, COX7B2, COXFA4L2, CRH, CTR9, CYB5D1, CYP2E1, CYS1, DDX5, DEPP1, DRC1, DYNAP, EAF2, EFCAB10, EIF2AK2,
EIF3CL, EIF4ENIF1, EMCN, ENPP6, EVI2B, EXOC3L4, EYA4, F10, FAM178B, FAM9A, FBP2, FGF6, FLII, FNDC8, FOXC2, FOXG1, FRY, FSCN3, GAREM2, GFRA4, GOT1, GPR35, GPR75, GPRASP1, GREM2,
GRIA2, H1-0, H1-6, HEXA, HHLA1, HIGD1C, HIGD2A, HPCA, HSD17B8, HYAL3, IFITM1, IFITM2, IFNL1, IL1RAPL1, IQCN, IRX3, IRX5, ITGA8, KCNK9, KDM4C, KDSR, KLB, KLHL14, LMNTD1, LMO1,
LMOD2, LRRC38, LRRC55, LRRD1, MAP1LC3C, MARCOL, MCM6, MDFIC2, MIXL1, MNAT1, MRGBP, MRPL9, MRPS10, MRPS12, MSC, MTARC2, MYCT1, N4BP2L2, NCBP3, NFE2, NFIX, NIM1K, NLGN1, NLRC3, NMRAL1,
NONO, NOX1, NPAP1, NPAS4, NPFFR1, NUP62, OR4E2, OR6B1, P2RX1, P2RX2, PABIR1, PAX7, PCDHA7, PCDHB12, PCDHB5, PCDHGA3, PDCL2, PDHA2, PEAR1, PEX11G, PHF14, PKHD1L1, PLAAT2, PLEKHG7, PMCH,
PODNL1, POU2AF1, PRR12, PRR22, PSKH1, PSMC2, PYY, RAB27B, RAB4B, RAG2, RASGRP2, REN, RNF126, RNF17, RNF170, RPL39, RPL3L, RSPH1, RTN4RL1, RUMY3, RUVBL2, S100Z, S1PR1, SAP30, SCNN1B,
SEPTIN14, SFXN2, SH3BGRL, SHCBP1L, SHISA7, SIX3, SLC17A6, SLC25A22, SLC25A41, SLC28A3, SLC38A3, SLC6A18, SLC6A2, SLC6A4, SLC7A9, SLCO1C1, SLX1A, SPAAR, SPACA9, SPAG4, SPATA16, SPEGNB, SPINK6, SPMAP2L, STAB2,
STARD6, SUPT20HL1, SYT15, TAFA3, TBC1D10B, TBX15, TCEAL7, TDRD9, TEK, TEX29, TEX48, TEX53, TGM6, THRSP, TJP1, TMEM106B, TMEM121, TMEM191B, TMEM217, TMEM9B, TNFRSF18, TNR, TNRC6C, TPPP, TRPM8,
TTC9, TTLL10, TXNDC8, UBA7, UBE2L5, UQCC4, UTP14A, VAMP7, WARS1, WDR13, YAE1, ZFP36, ZNF233, ZNF334, ZNF439, ZNF682, ZNF778, ZNF831, ZNF99
